# GPR31 knockdown 96h HEPG2

Organism: Homo sapiens
Source: Enrichr library L1000 Kinase and GPCR Perturbations
Set type: genes differentially expressed after knockdown, knockout, mutation or overexpression of the named gene
Resource: https://clue.io/

Up-regulated or higher (300):
AAMDC, ADAM18, ADAM20, ADAM30, ADAM5, ADAMTSL4, ADRB2, AFF3, AKIP1, AMOT, ANKRD34C, APAF1, APBB2, APPL2, ARHGAP10, ARHGDIG, ATPAF2, B3GALT1, B4GALT7, BAIAP3, BCL2, BMX, BTN2A3P, CALY, CCDC15,
CCDC82, CCNT2, CDKL5, CDYL, CFAP74, CHD2, CHRNA4, CHRND, CLASP2, CLDN9, CLNS1A, CLTCL1, CNGB3, COIL, CRACDL, CRTC1, CSH2, CSHL1, CSN2, CST8, CTRB2, CTRL, CYB561, CYLD, DCTN1,
DGKQ, DHX58, DIAPH2-AS1, DISC1, DLGAP1, DNAH17, DNAJB14, EEF1AKMT2, EFNA2, ELAC1, EMC1, ERICH1, ETV7, EXOG, FADD, FAM20B, FAM66D, FAM90A1, FBXO9, FGF23, FGF6, FLJ13224, FN3K, FOXE3, FRS3,
G6PC2, GABRB2, GAGE1, GH2, GHR, GHRHR, GJA9, GJC2, GJD2, GLRA1, GNG13, GNG3, GNRHR, GOLGA6A, GOLGA8G, GPR135, GPR63, GRM4, GSK3A, HBBP1, HCRTR1, HDGFL3, HEXA, HIVEP3, HLA-DRB6,
HMHB1, HPS1, HRH4, HSPBAP1, HTR7, IDUA, IFNA10, IKZF1, IL17A, IL23A, INPP5K, INTS3, ITSN2, KCNAB3, KCNC3, KCNE5, KCNH1, KDM4C, KHNYN, KIF25, KLF1, KLF8, KLHL20, KLHL35, KRR1,
KRT33B, KRT38, LAMA1, LARGE1, LAT2, LCOR, LINC01565, LLPH, LOC100130331, LOC145678, LOC157562, LOC220077, LOC257152, LOC730227, LPCAT3, LRIT1, LRRN2, LY6G6E, MAGEC1, MAGEC2, MAGEL2, MAPK1, MAPK8IP1, MAU2, MBNL1,
MED9, MIER2, MIP, MOGS, MOS, MTAP, MTHFR, MTNR1A, MUC8, MYF5, MYNN, MYO15A, N4BP2L2-IT2, NCAM1, NCKIPSD, NEK1, NEU3, NOVA2, NPY2R, NR3C1, NTF3, NTN3, NXF2, OCLM, OCM2,
OPRD1, OPRK1, OR1F2P, OR2F1, OR2H1, OR2H2, OR52A1, OR7E24, PAK1, PCDHB1, PCDHGA9, PDE11A, PDZD7, PHF1, PHF2, PHKG1, PIGV, PISD, PLA2G2E, PLA2G6, POU1F1, PPARD, PPP1R37, PRDM11, PRKD1,
PRR14L, PRX, PSG7, PTK2B, PTPN22, QTMAN, RADX, RASGRF1, RASSF8, RBM26, RDH14, RFC1, RGS11, RGSL1, RHCE, RHD, RIPPLY3, RLBP1, RPL23, RPL27, RPL7A, RPL9, RPS10, RPS18, RPS4X,
RRAGB, RRH, RS1, RUNX2, SCAND2P, SCLY, SCNN1G, SERPINB10, SFT2D2, SHANK2, SIK2, SLC11A2, SLC13A2, SLC14A2, SLC25A17, SLC30A4, SLC49A3, SMIM2, SNCA, SSTR1, SSX3, SSX5, STAM2, STK38, STX6,
STXBP3, SUPT7L, SYNGR4, TAAR3P, TAF5L, TAS2R8, TAX1BP1, TBX2, TCP10L3, TEC, TEX13B, TEX15, TEX41, TFDP3, TIAM1, TIMM8A, TMC7, TMEM39A, TMPRSS5, TNIP2, TPT1P8, TRD, TRDMT1, TRIM23, TRMO,
TSC2, TSPO2, TULP3, TXNRD3, URB1, UTP6, VENTXP1, VPS50, WDR46, WRNIP1, ZBTB7A, ZCCHC4, ZFR2, ZFYVE9, ZMYM6, ZNF155, ZNF205-AS1, ZNF208, ZNF222, ZNF223, ZNF235, ZNF391, ZNF549, ZNF614, ZNF839

Down-regulated or lower (300):
AAR2, ACTR1A, ADCY1, ADGRB2, ADRA1A, AFDN, AFG2B, AGPAT2, AIFM1, ALDOAP2, ALPI, AP1B1, AQP6, ARHGAP1, ARL4D, ARVCF, ASXL1, ATP6V0A2, ATXN2L, AVP, B4GALT2, BAIAP2L2, BIN3-IT1, BMP3, BRMS1,
BZW2, C13ORF41, CACNA2D1, CALD1, CBFA2T2, CBX8, CCDC144A, CCNO, CDC25A, CEBPB, CELF1, CENPB, CEP152, CHAT, CHRNB4, CHST8, CKAP5, CLCNKB, CMKLR1, CNOT3, CNTNAP2, COX4I1, CPLX2, CRHR2, CRYAA,
CTIF, CYP4F12, DCAF4, DDX28, DECR1, DENND5B, DIAPH3, DKKL1, DNAJC16, DPF1, DPYSL4, DR1, DUSP3, DUSP7, E2F1, ECE1, EDC4, EHMT1, ELAC2, EMX1, ENTPD2, EPB41L1, EPB41L4A, EPM2A, EPN1,
ETFB, FAM13C, FGF16, FLAD1, FN1, FNDC3A, FOLR2, FOLR3, FOXL1, FOXP3, FSCN2, FUT6, GABARAPL3, GAPDH, GCGR, GDAP1L1, GFRA2, GLI2, GP6, GPR107, GPR31, GUCA1B, H4C5, HAND2, HCFC1,
HCG9, HEXA-AS1, HMX1, HNF1A, HNRNPH1, HOXA3, HR, HS3ST3B1, ICMT, IFNA21, IFT25, IGFALS, IGHG1, IGSF9B, IKZF4, IKZF5, ILRUN, IMPDH1, INTS15, INTS5, IQCE, KAT8, KCNA10, KCNC2, KCNH4,
KCNJ5, KCNQ4, KHDC4, KIAA0408, KIF24, KLHL28, KRT36, KRT37, KRT76, KRT8, KRT83, LGI2, LILRA3, LILRB5, LIMD1, LMTK2, LOC100129648, LOC100130741, LOC100131532, LOC57399, LRRC40, LRRC61, LRRC75B, LSM12, MAFK,
MAPK4, MAPKAP1, MARK2, MBD2, MGAT3, MGAT5, MIA2, MKRN7P, MON2, MPL, MRPS11, MSL3, MVK, MYCT1, NDUFAF5, NDUFS3, NECTIN1, NF2, NFATC1, NKX6-1, NME1, NOP56, NPAS2, NR2F6, NUBP1,
NUP188, NUP214, NXT1, OSBP, OSGIN2, OTOR, OXA1L, OXT, PAX5, PAX7, PCNA, PCSK7, PDE3A, PDE7B, PDGFB, PDIA4, PHOX2B, PIGL, PIWIL1, PKD2L2, PLAGL2, POLR2J4, POU2F2, PPP5C, PRKN,
PROS1, PRRG2, PRSS22, PSKH1, PTGER3, PTPRS, PUS7L, QPCTL, RAB3D, RAB4A, RALGPS1, RANBP1, RANBP3, RARS2, RASSF7, RBBP9, RBPMS, RCE1, RFX3, RIN1, RNGTT, RPL18, RPL21, RPL23AP53, RPL28,
RPL30, RPL32, RPL37, RPL6, RPL7, RPS13, RPS27, RPS27A, RPS6KB2, RPSA, RRP1B, RWDD1, SAA3P, SACK1E, SAP30, SAR1A, SARDH, SC5D, SCAND1, SCTR, SEMA3F, SETD1A, SH3PXD2A, SIGLEC8, SIPA1L3,
SLC25A5, SLC35C1, SLC5A2, SLC9A3, SLIT3, SNAPC4, SNTB2, SNX15, SOX12, SPTAN1, SSUH2, ST3GAL6, SYN3, TAF9B, TCF15, TCL6, TCP10L, TEX13A, TGFBRAP1, TIMM17B, TLX2, TM9SF4, TMCO1, TNFRSF13B, TOP3A,
TRIM15, TSSK1B, TTLL5, TUB, TUBB7P, TUFM, UNC93A, USP2, USP7, VAV2, VN1R1, WDTC1, WWOX, YIF1B, ZBTB40, ZCCHC14, ZFPL1, ZHX3, ZNF132, ZNF343, ZNF467, ZNF471, ZNF473, ZXDB, ZZEF1
